Organism: Homo sapiens
Source: Enrichr library LINCS L1000 Chem Pert
Set type: genes differentially expressed after treatment with a drug or compound
Resource: https://clue.io/

Up-regulated or higher (59):
- ADAMTS5 (ADAM metallopeptidase with thrombospondin type 1 motif 5)
- AKAP8L (A-kinase anchoring protein 8 like)
- AKR1B1 (aldo-keto reductase family 1 member B)
- AKR1C2 (aldo-keto reductase family 1 member C2)
- AKR1C3 (aldo-keto reductase family 1 member C3)
- ANXA10 (annexin A10)
- CCNG2 (cyclin G2)
- CRIP1 (cysteine rich protein 1)
- CST3 (cystatin C)
- CYTH1 (cytohesin 1)
- DACT1 (dishevelled binding antagonist of beta catenin 1)
- DHRS2 (dehydrogenase/reductase 2)
- GOLGA8A (golgin A8 family member A)
- GOLGA8B (golgin A8 family member B)
- GOLT1B (golgi transport 1B)
- GPR137B (G protein-coupled receptor 137B)
- GULP1 (GULP PTB domain containing engulfment adaptor 1)
- HMGA1 (high mobility group AT-hook 1)
- HMOX1 (heme oxygenase 1)
- ID1 (inhibitor of DNA binding 1)
- ID2 (inhibitor of DNA binding 2)
- ID3 (inhibitor of DNA binding 3)
- JADE2 (jade family PHD finger 2)
- JAG1 (jagged canonical Notch ligand 1)
- KDM3A (lysine demethylase 3A)
- KLHL21 (kelch like family member 21)
- KLHL24 (kelch like family member 24)
- KYNU (kynureninase)
- LDHB (lactate dehydrogenase B)
- LGALS3 (galectin 3)
- LRRN3 (leucine rich repeat neuronal 3)
- LTBP3 (latent transforming growth factor beta binding protein 3)
- LYPD3 (LY6/PLAUR domain containing 3)
- MAGED1 (MAGE family member D1)
- MAN1A1 (mannosidase alpha class 1A member 1)
- N4BP2L2 (NEDD4 binding protein 2 like 2)
- NDP (norrin cystine knot growth factor NDP)
- NEAT1 (nuclear paraspeckle assembly transcript 1)
- NOTCH2NLA (notch 2 N-terminal like A)
- NPIPB3 (nuclear pore complex interacting protein family member B3)
- NQO1 (NAD(P)H quinone dehydrogenase 1)
- PDGFRA (platelet derived growth factor receptor alpha)
- PENK (proenkephalin)
- PLSCR1 (phospholipid scramblase 1)
- PNISR (PNN interacting serine and arginine rich protein)
- PTN (pleiotrophin)
- RNASET2 (ribonuclease T2)
- RORA (RAR related orphan receptor A)
- SMAD3 (SMAD family member 3)
- SOX4 (SRY-box transcription factor 4)
- STX1A (syntaxin 1A)
- TCN1 (transcobalamin 1)
- TENT5A (terminal nucleotidyltransferase 5A)
- TFAP2B (transcription factor AP-2 beta)
- TMT1A (thiol methyltransferase 1A)
- UCHL1 (ubiquitin C-terminal hydrolase L1)
- VAMP1 (vesicle associated membrane protein 1)
- ZNF292 (zinc finger protein 292)
- ZNF589 (zinc finger protein 589)

Down-regulated or lower (53):
- ARHGAP29 (Rho GTPase activating protein 29)
- ARHGDIB (Rho GDP dissociation inhibitor beta)
- C1orf116 (chromosome 1 open reading frame 116)
- CA2 (carbonic anhydrase 2)
- CAMK2N1 (calcium/calmodulin dependent protein kinase II inhibitor 1)
- CCL2 (C-C motif chemokine ligand 2)
- CCN1 (cellular communication network factor 1)
- CCND1 (cyclin D1)
- CD24 (CD24 molecule)
- CD3D (CD3 delta subunit of T-cell receptor complex)
- CDC25A (cell division cycle 25A)
- CRIM1 (cysteine rich transmembrane BMP regulator 1)
- CXCL10 (C-X-C motif chemokine ligand 10)
- CXCL9 (C-X-C motif chemokine ligand 9)
- CYP2B7P (cytochrome P450 family 2 subfamily B member 7, pseudogene)
- DDAH1 (dimethylarginine dimethylaminohydrolase 1)
- DDIT4 (DNA damage inducible transcript 4)
- DRAM1 (DNA damage regulated autophagy modulator 1)
- DUSP14 (dual specificity phosphatase 14)
- EDN1 (endothelin 1)
- EPB41L3 (erythrocyte membrane protein band 4.1 like 3)
- ETV5 (ETS variant transcription factor 5)
- FAS (Fas cell surface death receptor)
- GBP1 (guanylate binding protein 1)
- HSPA1A (heat shock protein family A (Hsp70) member 1A)
- IL32 (interleukin 32)
- IL7R (interleukin 7 receptor)
- KRT18 (keratin 18)
- KRT23 (keratin 23)
- LAMA3 (laminin subunit alpha 3)
- LIMCH1 (LIM and calponin homology domains 1)
- MAFF (MAF bZIP transcription factor F)
- MAP7 (microtubule associated protein 7)
- MAT2A (methionine adenosyltransferase 2A)
- MTERF3 (mitochondrial transcription termination factor 3)
- MYH10 (myosin heavy chain 10)
- OLR1 (oxidized low density lipoprotein receptor 1)
- PDZK1IP1 (PDZK1 interacting protein 1)
- PHLDA1 (pleckstrin homology like domain family A member 1)
- PLK2 (polo like kinase 2)
- PSMD10 (proteasome 26S subunit, non-ATPase 10)
- RAI14 (retinoic acid induced 14)
- RGCC (regulator of cell cycle)
- SLC27A2 (solute carrier family 27 member 2)
- SLC39A8 (solute carrier family 39 member 8)
- SPOCK2 (SPARC (osteonectin), cwcv and kazal like domains proteoglycan 2)
- ST6GALNAC5 (ST6 N-acetylgalactosaminide alpha-2,6-sialyltransferase 5)
- TGFA (transforming growth factor alpha)
- THBS1 (thrombospondin 1)
- TRIM14 (tripartite motif containing 14)
- TXNDC9 (thioredoxin domain containing 9)
- VAMP8 (vesicle associated membrane protein 8)
- WNT5A (Wnt family member 5A)

Gene list: LJP005 HS578T 3H-GDC-0980-10
